Organism: Homo sapiens
Source: BioGRID ORCS
Library: Brunello (human) (CRISPRn, knockout, Cas9)
Format: Pool, positive and negative selection
Genes scored: 19364
Analysis: MAGeCK-MLE
Study: Schneider WM (2020), PMID 33382968

Hits (21):
- ANPEP (alanyl aminopeptidase, membrane): Z-score 9.06
- TMEM41B (transmembrane protein 41B): Z-score 5.61
- RTCB (RNA 2',3'-cyclic phosphate and 5'-OH ligase): Z-score 4.79
- NRIP1 (nuclear receptor interacting protein 1): Z-score 4.63
- GNPTAB (N-acetylglucosamine-1-phosphate transferase subunits alpha and beta): Z-score 4.48
- RAB7A (RAB7A, member RAS oncogene family): Z-score 4.21
- GPHRA (golgi pH regulator A): Z-score 4.18
- SPNS1 (SPNS lysolipid transporter 1, lysophospholipid): Z-score 4.09
- PIK3C3 (phosphatidylinositol 3-kinase catalytic subunit type 3): Z-score 3.87
- FIG4 (FIG4 phosphoinositide 5-phosphatase): Z-score 3.85
- CDX2 (caudal type homeobox 2): Z-score 3.76
- VPS11 (VPS11 core subunit of CORVET and HOPS complexes): Z-score 3.66
- CCZ1B (CCZ1B vacuolar protein trafficking and biogenesis associated): Z-score 3.51
- UVRAG (UV radiation resistance associated): Z-score 3.21
- GPHRB (golgi pH regulator B): Z-score 3.2
- RABL3 (RAB, member of RAS oncogene family like 3): Z-score 3.17
- TFAP4 (transcription factor AP-4): Z-score 3.09
- ZFP36L2 (ZFP36 like 2 zinc finger CCCH-type): Z-score 3.08
- FBXO11 (F-box protein 11): Z-score 3.03
- SELPLG (selectin P ligand): Z-score 2.77
- VMP1 (vacuole membrane protein 1): Z-score 2.45

Screen: Increased/decreased resistance to virus in Huh-7.5, Virus: HCoV-229E (Human coronavirus 229E) 0.05 MOI
KO of genes with a positive z-score show enriched sgRNA levels in the presence of HCoV-229E, suggesting loss of the gene are confers resistance against viral-induced cell death|KO of genes with a negative z-score show depleted sgRNA levels in the presence of HCoV-229E, suggesting loss of the gene sensitizes cells to viral-induced cell death
Cells: Huh-7.5 (Huh-7 Cell)
Setup: Virus Exposure, 5 Days, Virus: HCoV-229E (Human coronavirus 229E) 0.05 MOI
Phenotype: response to virus
